# GW-1929

Organism: Homo sapiens
Source: Enrichr library LINCS L1000 Chem Pert Consensus Sigs
Set type: genes differentially expressed after treatment with a drug or compound
Resource: https://maayanlab.cloud/sigcom-lincs/#/Download

Up-regulated or higher (249):
CCL8, CA2, FCN1, GOLGA8A, FGF9, CLU, GAR1, KLK8, PSTPIP2, KRT14, PXMP2, SIK1, CD74, C1QBP, SERPINA5, HLA-DRB1, COMT, OPN3, SMPDL3A, ARF3, ADM, HMGCS2, ADH5, CALML5, UGT2B28,
HABP2, PUF60, GJA1, PDE2A, NXT1, TOR3A, CPB1, FGL2, KLF4, HOXB2, ANKRD46, KRT6A, HPS4, PLEKHF2, PEG3, BEX4, SORBS2, MT3, DNMT1, ADAMDEC1, SERPINA1, HSPA4, ZNF185, CXCL9, PWP1,
ALB, CLIC3, KRT16, MARCKSL1, TSPAN5, BID, BCL11A, VCAM1, P2RY14, SERPINA6, HSPA2, ALG6, CD40, GGH, WTAP, FHOD3, LYPD3, TCL1A, TLN1, HACD2, IL1R2, NDRG2, GPNMB, ATXN10, THY1,
PTGER2, EXT1, CSF2RB, HOXB7, CSTA, SLC4A4, DSG3, HMGA1, RRM2, DSC3, CALML3, CPM, CCL2, PRKAR2B, ZIC1, ACAA1, SERPINB5, AQP3, BCHE, FGFR2, KMO, WBP11, ANPEP, TMEM45A, PLAAT4,
GUCY1A1, VSNL1, IGLL1, VNN1, JAG1, EMX2, PIEZO1, CD58, QRSL1, FGFR3, MAGEH1, GATM, RBM15B, ARHGDIB, CELSR1, ITM2A, FLG, STAG3, KRT17, WNT5A, GMNN, KRT15, CSK, ARNT2, ASRGL1,
SELENOT, SECTM1, IMP3, SERHL2, ITIH3, SUV39H1, RTN2, LGR5, PIK3CA, DMD, VTN, COL4A5, PDE4B, CCL19, HSPA6, ALDH1A1, THAP11, EREG, GRB7, SCO2, PISD, PDZRN3, PTGER3, S100A8, STAR,
PAX5, ATF5, SIRPA, ACSM3, WEE1, SERPINB9, IER5, CRP, GBP1, SCGB2A1, UGT2B15, KRT5, CYP2E1, PID1, PLPP3, PPIF, CHN1, ATP10D, CD48, MMP12, CELSR2, SGK1, CENPB, CLEC10A, KLHL21,
IGF2BP3, CLCA2, MCM4, APOL3, GRIA2, S100A7, POLR1C, ADCY1, HHEX, SFRP1, TNFSF10, SOSTDC1, GINS1, DDX47, ITPR1, LEF1, ENPP2, RORA, APOL1, MYB, BLNK, HSPB6, S100P, TSPYL5, EXOSC4,
NT5E, POLE2, LTF, SOD2, ADAM19, MRPS35, NRN1, CLIC2, FKBP4, IFNGR1, VAV3, CTSV, LY6D, THBS1, PDGFRA, MAD2L1, TRAF3IP2, PPOX, APMAP, GABRP, CST6, ELP5, KRT6B, KRT23, SOX17,
NPY1R, ZWINT, CAMK2N1, WASF1, CD200, NTRK2, SCGB1D2, ID3, S100A9, LGALS2, GNLY, MMP9, RBP1, IGSF3, HIC2, CROT, TSPAN7, LIMK2, CCNB2, KANK1, EXOSC7, SNAI2, TACSTD2, AGTR1

Down-regulated or lower (246):
GULP1, TBL1X, SLC26A2, SERF2, OPTN, MSMO1, SLC12A7, SLC67A1, PDGFC, UBE3B, OSBPL9, ADA2, HMGCS1, BARD1, OAS1, LAMP3, KRT18, IL13RA2, IFI44L, ISG15, INSR, STK39, FSTL1, GALNT12, VWF,
CYP4B1, OLFML2B, DMBT1, INHBA, SEC61A1, LRRC15, CCNG1, MTUS1, SCG2, ATP9A, THBS4, SELENOP, KLF6, ACLY, RSAD2, HMOX1, PNMA2, GAB2, HMBOX1, NEBL, NPC1, RPS6KA2, TUBB4B, CEACAM6, HOXD1,
GAA, NKX2-1, ADGRG6, HIP1, LHFPL2, IMPA2, SRPX, NTS, PRDX2, SFTPB, N4BP2L2, ENO2, SLC7A11, CTTN, MALL, PELI2, DAPK1, S100A11, UCHL1, TMEM135, IFI27, S100A10, GPX4, TMSB15A, DROSHA,
ACSL3, CEACAM5, LIF, DCUN1D4, RSF1, SFTPC, ASS1, NDNF, FDFT1, C1QB, ASNS, ENPP1, ALOX5AP, ELN, ADIPOQ, IFI44, VAT1, SC5D, SIRT3, VSIG4, ATP10B, DPYSL3, INSIG1, THBS2, FABP4,
IFIT3, SRD5A1, UQCR11, TTC39A, DDAH1, LPIN1, TRIM44, ZNF586, MAP2K2, SLIT2, CH25H, AK1, SFTPA2, CRABP1, MX1, SCD, ARMCX3, JAKMIP2, AFTPH, OAS2, OAZ1, AGR2, MAB21L2, HSD17B7, P3H1,
ENAH, SSR4, FOXJ3, KMT5B, LSS, AKR1C2, MFAP2, TM9SF3, AKR1C3, CYP51A1, TMEM41B, COMP, CALCA, RRAGD, DCBLD2, TUBA1A, GDF15, R3HDM4, DDIT3, CCN2, TFPI, HERPUD1, USP9X, VPS28, LAMA4,
BPIFA1, BST2, ITGBL1, MAN2A1, PTTG1IP, IFITM1, PSMD4, PGGHG, NFATC3, CNPY3, CES1, LDLR, PTX3, TGM2, ASCL1, TCTN2, ALCAM, PLAAT3, DOK5, PLCB4, AKAP12, LYPD1, CD55, TSPAN3, CSRP1,
EXOC5, COX6B1, ANOS1, GPRC5A, MRPS31, ADGRG2, DDIT4, HERC6, AGTPBP1, TIMP3, KLK11, EEF2, ADD1, IFI6, RBP4, ITGB1, ALDH1A3, SIX1, AAMDC, DHCR7, TUBB2A, OGA, SPINK1, ELOB, TSC22D3,
TAOK3, AP2B1, SCGB1A1, S100A6, PPARG, LPL, EPB41L4B, KLC1, CLCN4, MKNK2, SOX11, RPL36, JPT1, GATA6, DCHS1, SP110, SNX7, WIPI1, LPCAT1, CHRDL1, CRISPLD2, KLF7, HMG20B, UBE2S, KLF5,
ABHD4, SEL1L3, MYH10, AMPH, HSPA5, ZCCHC24, IFIT1, HPCAL1, TFF3, TUBB3, TGFB3, TUBB2B, SPAG9, TPP1, BEX3, WDTC1, RPS6KA3, FBXL12, PARP4, MX2, COLEC12
